GPR151 GALANIN
Homo sapiens, Enrichr library LINCS L1000 Chem Pert Consensus Sigs

Set type: genes differentially expressed after treatment with a drug or compound
Resource: https://maayanlab.cloud/sigcom-lincs/#/Download

Up-regulated or higher (249):
ABHD4, ABITRAM, ACSL5, ADD3, ADGRF5, ADO, AGR2, AHSA1, AKAP11, ANGPT1, ANK2, ANKRD27, ANOS1, ANPEP, AR, ASMTL, ASPN, ATP7A, BASP1, BCLAF1, BMP4, BST2, C2CD5, C7, CAMP,
CAPN3, CAVIN2, CBFB, CCL21, CCP110, CD164, CD22, CD320, CD36, CD52, CD79B, CD96, CDC20, CDKN1C, CLIC3, CLIP2, CLPX, CNDP2, COL4A5, COL4A6, COL5A2, CRISP3, CTSC, CXCL14, CYFIP2,
CYTL1, DENND1B, DHRS7, DKC1, DKK4, DLC1, DLGAP5, DNAJA3, DNAJC12, DNMT3B, DOCK9, DYNLT1, DYSF, E2F2, ECM1, ECM2, EDNRA, EFHC1, EFNB2, EIF1AY, ELF5, ENG, EPS8L3, ETV1, EXPH5,
FABP4, FGF1, FILIP1L, FLRT2, FMO2, FXN, FXYD5, FZD7, GABRP, GALNT7, GJA1, GOLIM4, GPC3, GYG1, HERC6, HNRNPA3, HNRNPM, HOPX, HOXA1, HOXB2, HPGD, HS2ST1, ID1, IFI44L, IFIT1,
IFITM1, IFITM2, IFITM3, IFRD2, IGLL1, IRAK1, ITPRID2, KANK2, KCNE4, KIAA0753, KIF20A, KLF5, LAMP5, LEF1, LGALS3BP, LHFPL6, LIG1, LRP2, LRRC17, LRRC59, LTBP1, LTF, LY6E, LYPLA1, MAN1C1,
MAP7, MB, MBNL1, MEIS1, MICAL2, MLPH, MME, MPO, MRC2, MS4A1, MTA1, MX1, MX2, MYH10, MYH11, NELL2, NOL8, NPIPB3, NPR3, NPY1R, NR1D2, NR2F1, OAS1, OLFML2A, P2RX5,
PAX5, PCDH9, PDE10A, PDE4D, PDE4DIP, PDGFRL, PDLIM3, PEG10, PER3, PHACTR2, PIEZO2, PIK3IP1, PIK3R1, PIM1, PIP, PKIG, PLAT, PLOD3, PLXNC1, POGLUT2, PPIF, PPP3CA, PRF1, PROM1, PTCH1,
PTN, PTPRN2, PUF60, PURA, RAB8A, RABGAP1L, RAD23B, RAI14, RAP2A, RBP1, REEP1, RFTN1, RHOBTB3, RPIA, RPS4Y1, RPS6KA5, RTN1, RUNX3, S100P, SERBP1, SERPINE2, SERPINI1, SFRP1, SIM2, SLC16A1,
SLC20A1, SLC27A2, SLIT2, SNAI2, SPARC, SPARCL1, SPOCK2, SPRY2, SRPX, SRSF5, STAP2, STK10, STK26, SULT1C2, SUPV3L1, TBX2, TCEA1, TCF21, TCN1, TESC, TFF2, TFPI, TGFBR3, TLE4, TMC5,
TMEM47, TNNC1, TNNI2, TNNT3, TNPO2, TOP1, TRIM14, TWIST1, TXNDC9, UBR7, UTP14A, VNN1, VPS13A, VRK2, WDR41, WFS1, WT1, XPNPEP1, ZBTB20, ZDHHC11, ZFP36L1, ZMYND8, ZNF589, ZNF91

Down-regulated or lower (242):
FKBP9, CLU, CD1D, PTPRO, NDRG1, ALOX5AP, ISOC1, SGMS1, GNE, CAT, CPM, RAPGEF2, CD3E, TRIB2, SMCO4, IL6R, TNFAIP6, DNAJC15, BCR, PNMA1, NUDT11, TIPARP, ST3GAL6, TSPAN7, C1S,
CAPN2, ADGRG6, EGLN1, TMEM176B, SPAG4, ALB, DSG2, CRK, BHMT2, RAB13, EPHX1, ADGRG1, CAPZB, CRABP2, SC5D, CKB, ALDH1A2, KLK11, UCP2, GRAMD4, EREG, LMO4, WBP1L, HMGB2, TMEM45A,
CHEK2, EXT1, HIPK3, TTR, TPD52L1, ASRGL1, RND1, GATA6, CPE, IGFBP5, KLF4, LILRA2, TNFAIP2, APOA1, GALNT11, AREG, LY96, APOH, KLF11, KMT2A, IL32, PLCB1, HSPA1A, ZEB2, ADM,
SLC5A6, SMAD1, DOK5, CASP10, MAPKAPK5, SATB2, JAG1, LMO2, SLC2A10, SCN3A, PPIC, MT1M, EGR3, PMEPA1, LSM5, CNIH4, CCL4, CD1E, ARID1A, VTN, TRIM29, CXCL11, ACKR3, EPS8, CCNG2,
UBE2L6, MMP12, PGAM1, ADAMTS1, KCTD12, HAL, CHI3L1, CAV2, DEFB1, MAP2K5, GPR137B, ALDH8A1, ARG2, ANXA5, GADD45B, CRIP1, GUK1, NDUFC1, SH3BGRL3, SH3TC1, NKX3-1, RBM47, CXCL13, NPTX2, CD40,
TNFRSF11B, YWHAE, ENOPH1, ZMYM2, SDC4, EXOSC4, LST1, TNFAIP8, CIT, SPON2, ZMAT3, ALDH2, GSE1, UBE3C, NR4A2, IARS2, HOMER2, UPP1, ZBTB18, RHOB, DUSP5, TAF4, SLC12A7, SHTN1, FMO3,
NNMT, NEFH, GOT1, TP53I3, CD55, COPS7A, ACAT1, AHNAK, CHL1, SPR, PTEN, NCF2, GNPTAB, ENO2, PENK, ORM1, MMP3, HSD17B8, ZKSCAN1, NEO1, NDFIP1, CYP1B1, HYAL1, HMG20B, LPCAT1,
FOS, PARL, TMEM176A, MID1IP1, RCAN1, PALLD, CDK2, FGB, ATP2B4, PRDX2, ATP6V0E2, ASCL1, SLC1A1, CSRP1, TCF7L2, PPARGC1A, TLE1, CCL20, ZIC1, MAMLD1, AKAP7, RNF5, ENAH, FOSB, CCR2,
HNMT, GLUL, SPINT1, YBX3, CSTA, TES, ARMCX2, DEPP1, FCHSD2, S100A10, DNAJC4, RAB4A, CSPG5, TNFSF10, CDC45, DSP, MT1E, SPINT2, ORMDL2, ASS1, ZYX, ATP6V1B1, PLA2G2A, STC1, GBP2,
PARM1, TSPAN6, TGFA, IGFBP2, EGR1, FIS1, VAPB, ITGB2, TMBIM6, FXYD2, RBM3, KIAA0930, NEDD9, PNOC, CASP2, SLA, AHSG
